# Genes Up-Regulated In PC12 Htt-Q74 Vs PC12 Htt-Q23 Upon 48 H Of Induction PMID28499347

Organism: Homo sapiens
Source: Enrichr library HDSigDB Human 2021
Set type: gene signatures collected for Huntington's disease research
Resource: https://www.hdinhd.org/

Genes (321):
ABHD14A, ABRAXAS1, ABTB1, ACOT1, ACOT2, ACOT4, ACSF3, ACTL9, ACY3, ADPRM, AFG2B, AHSP, AJUBA, AKAP14, AKAP8L, ALAD, AOPEP, AQP11, ARMC9, ARMCX6, ATAT1, ATOH8, ATP6V1G1, AUH, BDH2,
BET1L, BICC1, C1QTNF2, C1R, CAPN3, CAPSL, CASP6, CCDC174, CCDC28A, CD74, CDK2AP2, CDKN1C, CELA1, CFD, CHCHD2, CHCHD2P9, CHCHD6, CIMAP2, CLK4, CNDP1, COL4A1, COQ8A, CRELD2, CRYAB, CRYBB2,
CRYL1, CRYM, CTH, CTSD, CXCL16, CYP4F11, CYP4F12, CYP4F2, CYP4F3, CYREN, DAGLB, DIPK1A, DNAAF4, DNM3, DRC4, DVL3, DYNC2I1, DYNC2LI1, EAF2, ECE2, ECH1, ECI1, EEF2KMT, EFEMP2, EGFL8,
ELP6, EOLA1, EOLA2, EPHX1, EPHX2, ERO1B, EXO5, FAHD2A, FAHD2B, FAM117B, FAM13A, FAM86B1, FAM86B2, FAM89B, FARS2, FASTK, FBXL20, FBXL4, FBXO8, FBXO9, FBXW9, FKBP14, FXN, GABARAPL1, GABARAPL3,
GADD45A, GALM, GALNT11, GATAD1, GHITM, GLRX, GMPR, GOLM1, GPR146, GPR160, GPX8, GRK6, GSTA1, GSTA2, GSTA3, GSTA5, GSTK1, GSTM1, GSTM5, HABP4, HACD1, HADH, HELQ, HENMT1, HIBCH,
HMCES, HMGCLL1, HMGCS2, HOXD4, HSPA2, HTATIP2, HTRA4, HUS1, HYAL1, IAH1, IFI44L, IFITM1, IFITM2, IFITM3, IFT122, IFT80, IL15RA, INPP1, INPP5J, IQCB1, IRF7, KCNIP3, KCTD13, KIFC3, KLHDC8B,
KLHL35, L3HYPDH, LANCL1, LARGE2, LCMT1, LDHB, LETM2, LIPT2, LMLN, LRFN5, LRPAP1, LRRC52, LTO1, LUC7L, LZTFL1, MAB21L4, MARCHF3, MBIP, MCCC2, MCUB, METAP1D, MGMT, MICAL2, MICALL2, MIPOL1,
MMAB, MOCOS, MORN2, MTERF4, MTUS2, MX1, MX2, NDUFV3, NGDN, NHEJ1, NHLRC1, NIBAN1, NIT1, NIT2, NMRK1, NNMT, NOB1, NPPB, NRN1L, NSFL1C, NTSR2, NUDT6, OAS1, OLFML2B, OLFML3,
OSGEPL1, OSGIN1, PARL, PCOLCE, PCOLCE2, PDHB, PDLIM4, PEX5L, PGAP4, PHLDA2, PIGV, PINLYP, PLAAT3, PLBD2, PLIN5, PLN, POLR1A, PPCS, PRKN, PROCR, PSTK, PXMP4, RAB20, RAD52, RADIL,
RASL11A, RASSF6, RBFOX3, RBM4, RCE1, RERG, RFESD, RFT1, RGS13, RIT1, RPUSD4, RSPH6A, SCG5, SDHAF4, SELENOS, SERPINB6, SERPINF1, SFXN4, SGK2, SH3KBP1, SH3YL1, SIL1, SIRT3, SIRT4, SKIDA1,
SLC25A26, SLC26A11, SLC33A2, SLC35D2, SLC39A3, SLC66A1, SLC9A2, SMIM14, SMPD1, SMPD2, SNAI2, SNCA, SNCG, SNRNP48, SNX15, SOD2, SPACA6, SPAG1, SPARC, SPINT2, SQOR, SSC4D, STAP2, STARD3NL, STIM2,
STON2, STOX1, STRADA, STYXL1, TAF12, TAP1, TAPBPL, TAX1BP3, TCEA3, TESMIN, TEX19, TGIF1, THAP4, TIPE2, TMED3, TMEM102, TMEM179B, TMEM205, TMEM218, TMEM220, TMEM243, TMEM37, TMEM54, TMEM63C, TMEM86A,
TMOD4, TP53INP1, TPD52L1, TRIM54, TRIQK, TSKU, TSPAN15, TYW3, UBA7, UBD, UNC50, UROS, UTP23, VNN1, WNT10B, WNT6, WTIP, YPEL3, ZBED5, ZC3H8, ZFAND2A

Study: PMID:28499347
